Set: PHAX
Species: Homo sapiens
Database: Harmonizome dataset CM4AI KOLF21J CRISPRi Gene Perturbation Atlas
Description: phosphorylated adaptor for RNA export.  (NCBI Entrez Gene Database, 51808)
Set type: gene perturbation
Association: gene-gene perturbation associations by differential expression of gene A following perturbation of gene B
Measurement: gene expression by RNA-seq

Increased expression (250):
TXNDC8, OLIG2, SULT1A3, C19orf67, PECAM1, ARSF, ANKRD34A, BRINP3, FAM221B, NOTUM, PTGER2, OR1L6, COL16A1, EPHX4, ZEB2, DNASE1L2, DCAF4L1, HGD, CAPNS2, HES3, AFM, SKOR1, SKOR2, LRRC56, PAX2,
LCN15, ARRDC2, KHDC3L, SPAG8, NR4A3, MIXL1, PRSS22, PFKFB1, AMPD1, NPC1L1, MYOZ2, STOML3, IFITM10, ZPLD1, TDO2, SLC22A9, KCNE4, LRRIQ4, S100A1, NPIPA7, MUC20, CRYGN, ADH6, ASGR2, CRYAA,
SPON2, EVPL, GREM1, LY6S, SIM1, NEURL3, SRPK3, VSIG1, HTR3C, ABCA8, UBE2QL1, CFAP52, HAL, PLEK2, STARD6, VN1R1, CLDN16, SPEGNB, CSP2, DEFB109B, TMT1B, C20orf204, H3-7, TENT5D, HYCC2,
TBXT, OTOA, ZAR1, ABHD15, MPPED1, MTMR11, HLX, HRH1, SLC6A18, CFAP74, CD93, NAPSA, DNAJC5G, DNAJC5B, MAP3K7CL, ALG1L2, LIPH, TMPRSS11F, FPR2, MYOT, HSPB6, AWAT1, NHLRC1, TSGA10IP, ZBTB16,
PCDHB12, ARL5C, DMP1, GGT5, DPF3, SPINK1, XCR1, SMPD3, NOX3, NOX1, CYP2A6, TRADD, MEIS1, PCDHAC2, GABRR2, WDR17, CASQ2, GLOD5, CTAGE9, ZNF541, CNGB1, CDC20B, HHATL, CLRN1, CXCR6,
GBX2, TF, EMP1, SLC25A34, TBX1, BCL2L15, TG, CISH, PDCD1LG2, CTSW, PRSS33, PKHD1L1, CFAP47, KLK4, ANKS4B, LGALS14, WNT7B, CSF1R, CYP26B1, DPH1, CNR1, CD27, SLC22A24, TP63, PTPN7,
CFP, LY6G6C, ARMCX6, FITM1, CARNS1, AMER3, AMER2, GOLGA8Q, CFI, ZNF534, SYTL4, SLC36A3, ACOX2, ZBED6, ART1, TRPM1, RHAG, FGF18, NUTM2A, CSF2RB, MRLN, BRDT, SLC17A6, ZNF831, RPA4,
PCDHGB7, EDN2, FCN3, PRRX1, OR13A1, ALOX15B, CUX1, CCKBR, VIL1, TBL1XR1, CNNM1, PAPSS1, ART3, LSM5, SOCS2, ESYT2, CACNG6, MT2A, FAM184B, STEEP1, C16orf95, SLC47A1, HHIPL1, MRPS6, PAK2,
PNPLA6, SARNP, TDP2, VMA12, CNTFR, TMED6, CSRNP3, LYL1, GRHL3, ATP6V1A, PNMA3, LEF1, TTC36, TSPAN19, TLE6, MYT1L, ATPAF2, PNPLA2, CENPK, POLE, CPVL, SKIC8, NCAM2, GLE1, DENND4B,
DOCK2, TSACC, UBAC1, ARMC9, SIMC1, SHFL, ARMCX4, SYNE4, ASPHD2, PTRH1, B3GAT2, ZNF85, NAV1, NLRC5, CC2D2B, GPR34, CRHR2, RASGRF1, CENPV, GDPD2, SAMHD1, RPL10, PPARD, SF3B4, RMP24

Decreased expression (112):
CYP2E1 WDR31 LGALS7B OR52A1 KRTAP13-4 MS4A12 OR2AG2 GPR171 ZC2HC1A SFTPD TBX6 F13A1 ZNF823 C3 SCIN PROM2 TIRAP REN FGF20 SPNS2 YY2 SPINK13 TMPRSS11E FAM216B EPCIP
OVCH2 NIPSNAP3B NMUR1 NPB CNGA4 IMPG1 KCNA3 NYX DENND1C LOXHD1 SLC38A5 AMIGO1 CFAP73 CFAP61 CFAP54 CXCR2 OR52P1 ADAM8 PCSK4 C2orf72 SMIM47 BTNL8 CPHXL2 ARSL FRS3
NTMT2 DEF6 ENTREP2 PIEZO2 ADAM32 VOPP1 GNB3 CBR1 CAND1 ARHGAP27 HBQ1 SYBU NATD1 SEC24A TSLIG1 CCNB2 AKIRIN2 UBALD1 HACD1 ZHX2 TENT5C PRSS27 ERBB4 GNA11 PHAF1
ZBED3 H3C6 CC2D1B B3GNT5 ABI2 B2M SNAI1 ARC FBXO15 RBM46 H2BC7 RAI1 PAIP2 PRDX3 GNAI3 TMC7 GSAP MBNL2 MTOR TSPAN18 P3H1 TMEM154 TAF13 CREB3 HDLBP
PFKFB4 CRLF1 PPP1R12C TRMT61B GANC FZD6 CAV2 DLGAP2 PABIR1 HERC2 ATG2A ACTR10
